CPC018 A549 24H-nu 1025-10.0
Homo sapiens, Enrichr library LINCS L1000 Chem Pert

Set type: genes differentially expressed after treatment with a drug or compound
Resource: https://clue.io/

Up-regulated or higher (61):
NCR3, SYT11, ADCK2, DUSP4, DNAH3, KRT31, C1orf115, PPIA, FZD1, ABI2, EFCAB11, SNRPD3, ALDH3A2, SOX4, COPS8, CD40, ANGEL2, CHD1L, HNRNPA3, HUS1, CCDC92, QKI, CRELD2, KIAA0319L, EPAS1,
CYP2A7P1, ADAM10, NFKBIB, PXMP2, HESX1, MLEC, MPP3, ADAMTS8, TJAP1, HUNK, KNG1, PAK4, CACNA1H, GCLC, ALDH18A1, PPFIBP2, CACNA1G, LMX1B, APOOL, PPP2R5E, TLR5, URI1, MAP2K2, CACYBP, CYP2J2,
HMOX1, CNDP2, OGFRL1, S100A13, IDE, ULK2, BRD3OS, UBR7, IFT81, GMDS, EIF1AX

Down-regulated or lower (72):
- ACBD3 (acyl-CoA binding domain containing 3)
- ACOX1 (acyl-CoA oxidase 1)
- AGL (amylo-alpha-1,6-glucosidase and 4-alpha-glucanotransferase)
- AKR1A1 (aldo-keto reductase family 1 member A1)
- AKR1C1 (aldo-keto reductase family 1 member C1)
- ANGPTL2 (angiopoietin like 2)
- APOF (apolipoprotein F)
- APOOL (apolipoprotein O like)
- AQP1 (aquaporin 1 (Colton blood group))
- ARTN (artemin)
- BABAM2 (BRISC and BRCA1 A complex member 2)
- BAHCC1 (BAH domain and coiled-coil containing 1)
- BBLN (bublin coiled coil protein)
- CAPN9 (calpain 9)
- CAPRIN1 (cell cycle associated protein 1)
- CASKIN2 (CASK interacting protein 2)
- CASP1 (caspase 1)
- CASQ2 (calsequestrin 2)
- CD59 (CD59 molecule (CD59 blood group))
- CDK1 (cyclin dependent kinase 1)
- CGREF1 (cell growth regulator with EF-hand domain 1)
- DENR (density regulated re-initiation and release factor)
- DEPDC5 (DEP domain containing 5, GATOR1 subcomplex subunit)
- DKK3 (dickkopf Wnt signaling pathway inhibitor 3)
- DNAJC22 (DnaJ heat shock protein family (Hsp40) member C22)
- DYRK2 (dual specificity tyrosine phosphorylation regulated kinase 2)
- EDA2R (ectodysplasin A2 receptor)
- EEF1D (eukaryotic translation elongation factor 1 delta)
- EPHA3 (EPH receptor A3)
- ERC2 (ELKS/RAB6-interacting/CAST family member 2)
- ESR1 (estrogen receptor 1)
- EXT1 (exostosin glycosyltransferase 1)
- FBXO9 (F-box protein 9)
- FEN1 (flap structure-specific endonuclease 1)
- FMO2 (flavin containing dimethylaniline monoxygenase 2)
- FXYD5 (FXYD domain containing ion transport regulator 5)
- GABRA6 (gamma-aminobutyric acid type A receptor subunit alpha6)
- GAL (galanin and GMAP prepropeptide)
- GTF2E2 (general transcription factor IIE subunit 2)
- HEMK1 (HemK methyltransferase 1, mitochondrial release factors N(5)-glutamine)
- HNRNPH2 (heterogeneous nuclear ribonucleoprotein H2)
- IGSF9B (immunoglobulin superfamily member 9B)
- IMPG1 (interphotoreceptor matrix proteoglycan 1)
- ITGA6 (integrin subunit alpha 6)
- NPEPL1 (aminopeptidase like 1)
- P4HTM (prolyl 4-hydroxylase, transmembrane)
- PFKL (phosphofructokinase, liver type)
- PIN1 (peptidylprolyl cis/trans isomerase, NIMA-interacting 1)
- PKLR (pyruvate kinase L/R)
- PLP1 (proteolipid protein 1)
- PLSCR1 (phospholipid scramblase 1)
- PLXDC1 (plexin domain containing 1)
- PLXNA1 (plexin A1)
- PODXL (podocalyxin like)
- PRX (periaxin)
- REEP4 (receptor accessory protein 4)
- RFPL2 (ret finger protein like 2)
- RFX1 (regulatory factor X1)
- RPA1 (replication protein A1)
- RPL18 (ribosomal protein L18)
- RREB1 (ras responsive element binding protein 1)
- SERPINB13 (serpin family B member 13)
- SIKE1 (suppressor of IKBKE 1)
- SLC22A1 (solute carrier family 22 member 1)
- SLC3A2 (solute carrier family 3 member 2)
- SMC3 (structural maintenance of chromosomes 3)
- SOX11 (SRY-box transcription factor 11)
- SPINK2 (serine peptidase inhibitor Kazal type 2)
- SRC (SRC proto-oncogene, non-receptor tyrosine kinase)
- SSTR3 (somatostatin receptor 3)
- USP6NL (USP6 N-terminal like)
- WNT7A (Wnt family member 7A)
